Organism: Homo sapiens
Source: Enrichr library Table Mining of CRISPR Studies
Set type: hits from tables of published CRISPR screens

Genes (13):
- BAG2 (BAG cochaperone 2)
- BAG5 (BAG cochaperone 5)
- GRPEL1 (GrpE like 1, mitochondrial)
- HSPA1A (heat shock protein family A (Hsp70) member 1A)
- HSPA1L (heat shock protein family A (Hsp70) member 1 like)
- HSPA4 (heat shock protein family A (Hsp70) member 4)
- HSPA4L (heat shock protein family A (Hsp70) member 4 like)
- HSPA5 (heat shock protein family A (Hsp70) member 5)
- HSPA8 (heat shock protein family A (Hsp70) member 8)
- HSPA9 (heat shock protein family A (Hsp70) member 9)
- HSPH1 (heat shock protein family H (Hsp110) member 1)
- STUB1 (STIP1 homology and U-box containing protein 1)
- WDR54 (WD repeat domain 54)

Set: Stee partners interaction putative spectrometry, PMC6953433 (Table1)
Study: PMC6953433
